# CPC015 A549 24H-prednisolone-10.0

Organism: Homo sapiens
Source: Enrichr library LINCS L1000 Chem Pert
Set type: genes differentially expressed after treatment with a drug or compound
Resource: https://clue.io/

Up-regulated or higher (89):
AAGAB ABHD2 ABI2 ACO2 ADAM10 ADAP1 ADCYAP1 ADH5 ADRA1A ADRA2A ADRA2B AGL ALDOB ANP32A APOBEC3A APOBEC3B ARFIP1 ARID5B ASB4 ASPN ATF5 ATG12 ATOSB ATP6V0E1 BACH1
BCL6 BPESC1 BTBD2 BUB1 C11orf71 C14orf93 C1orf35 CADM4 CASP6 CCDC144A CCL18 CD40 CFH CGREF1 CLCNKB COL19A1 CPN2 CREBBP CROCCP3 CYP1A2 CYP2J2 CYP51A1 DCTD DENR DICER1
DNAH3 DPH2 DPM2 DYRK1B EDA ELAVL4 EPHA3 FKBP1A FOXF1 FRZB GNL3L HADHB HEMK1 HERC5 HPCAL1 HRH3 ITGAV KIF17 KRT4 LGI1 MARCKS MBNL1 NOP14-AS1 NPRL3 NTRK2
OTOF PDS5B PLS1 PRCP RBM48 SHTN1 SORBS3 STUB1 TERF2IP TIPARP TPI1 TRIM13 USP14 ZNF451

Down-regulated or lower (61):
- ANK2 (ankyrin 2)
- CYBB (cytochrome b-245 beta chain)
- PPIA (peptidylprolyl isomerase A)
- YIPF1 (Yip1 domain family member 1)
- ATP5F1D (ATP synthase F1 subunit delta)
- CARMIL1 (capping protein regulator and myosin 1 linker 1)
- AKT1 (AKT serine/threonine kinase 1)
- TGFBR2 (transforming growth factor beta receptor 2)
- KAT8 (lysine acetyltransferase 8)
- CNGB3 (cyclic nucleotide gated channel subunit beta 3)
- H2BC8 (H2B clustered histone 8)
- APOBEC3G (apolipoprotein B mRNA editing enzyme catalytic subunit 3G)
- L1TD1 (LINE1 type transposase domain containing 1)
- MAPKAPK5 (MAPK activated protein kinase 5)
- MRM1 (mitochondrial rRNA methyltransferase 1)
- PHKA1 (phosphorylase kinase regulatory subunit alpha 1)
- KRT31 (keratin 31)
- DUSP3 (dual specificity phosphatase 3)
- KCNA6 (potassium voltage-gated channel subfamily A member 6)
- NPR2 (natriuretic peptide receptor 2)
- NTRK2 (neurotrophic receptor tyrosine kinase 2)
- DBH (dopamine beta-hydroxylase)
- COX7B (cytochrome c oxidase subunit 7B)
- MPP3 (MAGUK p55 scaffold protein 3)
- CD207 (CD207 molecule)
- BIRC3 (baculoviral IAP repeat containing 3)
- WASHC3 (WASH complex subunit 3)
- PPFIBP2 (PPFIB scaffold protein 2)
- DYRK1B (dual specificity tyrosine phosphorylation regulated kinase 1B)
- SH3BP5 (SH3 domain binding protein 5)
- CACNA1I (calcium voltage-gated channel subunit alpha1 I)
- OLFML2B (olfactomedin like 2B)
- LSM14A (LSM14A mRNA processing body assembly factor)
- LSR (lipolysis stimulated lipoprotein receptor)
- KRT5 (keratin 5)
- NR4A3 (nuclear receptor subfamily 4 group A member 3)
- ADARB1 (adenosine deaminase RNA specific B1)
- LMX1B (LIM homeobox transcription factor 1 beta)
- ARHGAP26 (Rho GTPase activating protein 26)
- GP9 (glycoprotein IX platelet)
- ITCH (itchy E3 ubiquitin protein ligase)
- GGA2 (golgi associated, gamma adaptin ear containing, ARF binding protein 2)
- FXYD7 (FXYD domain containing ion transport regulator 7)
- GMNN (geminin DNA replication inhibitor)
- TM9SF1 (transmembrane 9 superfamily member 1)
- BTD (biotinidase)
- KIR3DL1 (killer cell immunoglobulin like receptor, three Ig domains and long cytoplasmic tail 1)
- IL6ST (interleukin 6 cytokine family signal transducer)
- PROS1 (protein S)
- NR3C1 (nuclear receptor subfamily 3 group C member 1)
- TLR5 (toll like receptor 5)
- CMAS (cytidine monophosphate N-acetylneuraminic acid synthetase)
- LAMB4 (laminin subunit beta 4)
- PID1 (phosphotyrosine interaction domain containing 1)
- CDKN2D (cyclin dependent kinase inhibitor 2D)
- NAV2 (neuron navigator 2)
- HS6ST1 (heparan sulfate 6-O-sulfotransferase 1)
- UBE3C (ubiquitin protein ligase E3C)
- ASNS (asparagine synthetase (glutamine-hydrolyzing))
- PRDX3 (peroxiredoxin 3)
- CILP (cartilage intermediate layer protein)
